Organism: Homo sapiens
Source: Enrichr library LINCS L1000 Chem Pert
Set type: genes differentially expressed after treatment with a drug or compound
Resource: https://clue.io/

Up-regulated or higher (6):
AURKA, ALG12, MMP1, ATP8A1, PROS1, CCNA2

Down-regulated or lower (67):
- ABCC8 (ATP binding cassette subfamily C member 8)
- ABHD2 (abhydrolase domain containing 2, acylglycerol lipase)
- ACOT13 (acyl-CoA thioesterase 13)
- ACTB (actin beta)
- ADCY1 (adenylate cyclase 1)
- ADGRE3 (adhesion G protein-coupled receptor E3)
- AMD1 (adenosylmethionine decarboxylase 1)
- ANKRD2 (ankyrin repeat domain 2)
- APAF1 (apoptotic peptidase activating factor 1)
- ARAP3 (ArfGAP with RhoGAP domain, ankyrin repeat and PH domain 3)
- ARHGEF10 (Rho guanine nucleotide exchange factor 10)
- ARL1 (ARF like GTPase 1)
- ASB1 (ankyrin repeat and SOCS box containing 1)
- ATP5MJ (ATP synthase membrane subunit j)
- BAD (BCL2 associated agonist of cell death)
- C2CD2 (C2 calcium dependent domain containing 2)
- CALR (calreticulin)
- CD47 (CD47 molecule)
- CD86 (CD86 molecule)
- CDC40 (cell division cycle 40)
- CDKL5 (cyclin dependent kinase like 5)
- CES3 (carboxylesterase 3)
- CHIC2 (cysteine rich hydrophobic domain 2)
- CIAO3 (cytosolic iron-sulfur assembly component 3)
- CLDN9 (claudin 9)
- CNOT4 (CCR4-NOT transcription complex subunit 4)
- COA1 (cytochrome c oxidase assembly factor 1)
- COL4A6 (collagen type IV alpha 6 chain)
- DAXX (death domain associated protein)
- DBN1 (drebrin 1)
- DCAKD (dephospho-CoA kinase domain containing)
- DEGS1 (delta 4-desaturase, sphingolipid 1)
- EED (embryonic ectoderm development)
- EID1 (EP300 interacting inhibitor of differentiation 1)
- FERMT2 (FERM domain containing kindlin 2)
- FGF18 (fibroblast growth factor 18)
- FOLH1 (folate hydrolase 1)
- FUBP1 (far upstream element binding protein 1)
- GABRG2 (gamma-aminobutyric acid type A receptor subunit gamma2)
- GK (glycerol kinase)
- GPATCH3 (G-patch domain containing 3)
- GPR25 (G protein-coupled receptor 25)
- GPX7 (glutathione peroxidase 7)
- GRK3 (G protein-coupled receptor kinase 3)
- GUCA2B (guanylate cyclase activator 2B)
- GUCY1A2 (guanylate cyclase 1 soluble subunit alpha 2)
- H2AZ2 (H2A.Z variant histone 2)
- HNRNPC (heterogeneous nuclear ribonucleoprotein C)
- INKA2 (inka box actin regulator 2)
- ITGB5 (integrin subunit beta 5)
- KIFBP (kinesin family binding protein)
- KLK13 (kallikrein related peptidase 13)
- LAGE3 (L antigen family member 3)
- MYL9 (myosin light chain 9)
- NPAS2 (neuronal PAS domain protein 2)
- ODR4 (odr-4 GPCR localization factor homolog)
- OXCT1 (3-oxoacid CoA-transferase 1)
- P4HA2 (prolyl 4-hydroxylase subunit alpha 2)
- PIP4K2B (phosphatidylinositol-5-phosphate 4-kinase type 2 beta)
- PLEKHH3 (pleckstrin homology, MyTH4 and FERM domain containing H3)
- PSME2 (proteasome activator subunit 2)
- PTPRC (protein tyrosine phosphatase receptor type C)
- SACK1E (scaffolding CK1 anchoring protein E)
- STAT5B (signal transducer and activator of transcription 5B)
- TGFBR2 (transforming growth factor beta receptor 2)
- TIMM17B (translocase of inner mitochondrial membrane 17B)
- ZC2HC1C (zinc finger C2HC-type containing 1C)

Set: CPC004 VCAP 24H-BRD-K87343924 (wortmannin)-10.0
